Organism: Homo sapiens
Source: Harmonizome dataset LINCS L1000 CMAP Chemical Perturbation Consensus Signatures
Set type: small molecule perturbation
Association: gene-small molecule associations by differential expression of gene following small molecule perturbation
Measurement: gene expression by L1000 assay

Increased expression (292):
TUBGCP3, MOK, SESN1, ERBB4, CENPM, PTCD1, POLQ, MORC2, CADM1, MACROH2A1, CEP350, MYO5C, PARP2, PLA2G7, FANCI, CELA2B, RAD51, NEK4, MORF4L1, BRCA2, ADPGK, TRIP4, TULP3, IFFO1, ICE2,
BMP2K, PDS5B, RNF111, RAD52, KCNN2, VPS33B, CHD1L, BRD1, LIMK2, AQR, BRCA1, GSAP, FIS1, TAF4, TRAPPC11, JAK2, PPWD1, GPC5, TRIM52, FOLH1B, ASB7, ARIH1, NUP133, NANOG, MELK,
ORC5, ABCC10, ZWILCH, CTRC, MTREX, PIAS1, SEMA6C, KANK1, FCF1, NEIL3, MED27, LRP2BP, BLM, USP8, CELA2A, CNOT7, JMJD4, MEIS2, NGRN, MTMR9, TTC12, RAD51AP1, FAM114A2, STIMATE, SRPK2,
UPF3A, KLHL9, DENND1B, ZBED1, DSG2, CEP63, QRICH1, NUDT11, USP3, CEP192, REEP4, BTBD1, MICAL2, SLC7A11, CLXN, FOXJ2, SAXO6, UBAP2, KAT6B, DMXL2, TUBBP5, CELA3B, NSMAF, ARGLU1, MRPL46,
WDR73, ETF1, DEPDC5, PEX11B, CDC16, IL13RA1, CPA1, NAA50, SNAP23, ZNF692, SHCBP1, NDUFB2-AS1, MCM7, INS, N4BP2L2, FERRY3, HMGXB4, RAB21, CTSV, REG3A, PPCDC, INTS14, EIF4ENIF1, MAN2A2, CSPP1,
RAB11FIP2, CEP55, CEP76, PAGE4, LTN1, TBL1X, ZNF518A, ATAD5, CKAP2, CEP72, GTSE1, HMG20A, UBE3A, LNPEP, TRPV6, GADD45B, DRG1, TRAIP, HELLS, MCM5, BECN1, SERINC5, FAM153A, ZMYM2, KIF18A,
TEX30, ANKRA2, CAB39, KHSRP, RINT1, KIF13A, PDIA2, RNF17, PPP1R1A, IL26, RBL1, PLA2G1B, CAAP1, STEAP1, ABCC5, BMAL2, NPTN, IQCH, ELF2, KPNA1, CHTOP, EOGT, THAP10, ADNP2, CTRL,
BORA, TNKS2, MAP2K4, AMACR, BRD8, NFRKB, CUX1, TMED3, CDADC1, FSCN1, PSPC1, RERGL, STEEP1, STAG1, PALB2, QPCT, POLR3C, MTM1, IQCB1, ADGB, ISOC1, NEO1, FAM174B, SHCBP1L, DZIP1,
ETV7, POP7, RNF6, CBY1, TSKS, OIP5, ASMT, RYR2, RAB15, DYRK4, CRLF2, TOGARAM1, FUBP3, SLC25A17, PRC1, IAPP, MAN1A2, VPS37C, GGA1, NSUN3, TIGAR, RANBP3, CTRB2, MERTK, NSMCE4A,
UPF3B, E2F8, RARS1, AP5S1, STRADA, CHN2, ARIH2, WBP11, CXCL11, SRI, SLC12A1, PPM1B, DDIT3, NAXD, RPL17, HOXD11, SOCS2, ING3, OGFOD2, ADNP, RTF1, DOP1A, SOAT1, WASF3, RABGAP1L,
MRPS11, PAXIP1, THUMPD1, AUNIP, MRPL57, MGAT2, G3BP1, MTMR6, ZKSCAN5, PDE10A, LCMT2, NCAPD3, SCAPER, REG1A, RPLP0, PNLIP, GOLGA6A, TUBGCP5, TMEM80, POMZP3, ZZZ3, FBXL12, POLE, H4C1, KYNU,
MOCS2, MIA3, EDRF1, MSL1, SLC37A4, PKD2, MFSD1, HEXA, RFX7, DDX42, ZNF236, HERC5, PCMTD2, YTHDC2, PSMA4, SCN4A, CEP152

Decreased expression (165):
BIRC5, NUDT3, FTL, NDUFA10, CXCL14, ADGRA2, VIM, ABCB4, ADCY9, TRH, MAPK13, GSN, S100A13, AQP1, AQP5, UBE2M, CXCR4, PPP2R1A, ADCY3, ECH1, EPHB3, CCL2, RNF39, MAL, DDR2,
EPS8, ILRUN, SHB, RRP8, ARHGEF5, ITPR3, ADAMTS8, FANCA, PCOLCE, IFITM1, ASAP3, MAGED2, CHMP2A, WFDC1, EMP1, CFDP1, ATP1A1, RGS3, FZD8, LRRC8E, ITIH5, SOWAHC, ANKRD40, SERPINH1, CERS6,
BCL6, DPP3, SNED1, NKAIN1, RET, GPX3, RHBDF2, PIH1D1, AOC1, FUZ, RNASET2, DDAH2, TUBB2A, RND3, AKAP12, DBH, MATN1, PPP1CA, SPTBN1, ACTR3, HOXB2, PIGR, NHERF1, DMBT1, WHRN,
NFIL3, ITM2A, RHOD, TRAF1, PHB1, RAP1GAP, RPIA, FUT2, BDH1, SF3B4, TCTN1, TRMT1, COL1A1, WNT11, COX8A, ZNF528, PLOD1, LIF, CHAD, DDX39A, GIMAP5, PLIN2, NES, F2R, TMEM74B,
ANXA6, GFOD2, PGAP6, CDHR5, SLC5A5, PPA1, ZMAT4, LASP1, TNFRSF1B, GSR, KLK13, SEMA4F, DUSP6, TSPAN32, PTDSS1, RAB35, AZGP1, RAB17, MCAM, ETFB, MRC2, SYT2, GPR50, MECR, GOSR2,
RAC3, KCNG1, SEC14L1, ICAM3, ISYNA1, RETSAT, TSC22D3, HADHB, SDHAP1, SPTLC2, SPRY4, CD34, SDC3, MAF, SIX1, APLP2, RARA, KLF2, UXT, CTSL, IL36RN, SLC2A6, EIF3I, PDPR, SLC17A5,
ULBP1, GPI, PDS5A, CHST3, PLPP3, ZNF550, TMEM140, EPS8L2, KLF3, USF2, PRPF31, SEPTIN9, DOCK6, IL17RC, BLTP2

Gene list: BRD-K36190163
